Gene list: CPC003 HA1E 6H-nnc 55-0396 dihydrochloride-10.0
Species: Homo sapiens
Database: Enrichr library LINCS L1000 Chem Pert
Set type: genes differentially expressed after treatment with a drug or compound
Resource: https://clue.io/

Up-regulated or higher (108):
- CLIP1 (CAP-Gly domain containing linker protein 1)
- CCKAR (cholecystokinin A receptor)
- FBXO9 (F-box protein 9)
- ZNF839 (zinc finger protein 839)
- ZRSR2 (zinc finger CCCH-type, RNA binding motif and serine/arginine rich 2)
- LAMB4 (laminin subunit beta 4)
- ILK (integrin linked kinase)
- ZNF84 (zinc finger protein 84)
- C5 (complement C5)
- CCDC144A (coiled-coil domain containing 144A)
- KDM4A (lysine demethylase 4A)
- NTRK2 (neurotrophic receptor tyrosine kinase 2)
- AGRN (agrin)
- ENDOU (endonuclease, poly(U) specific)
- IQCC (IQ motif containing C)
- PLS1 (plastin 1)
- AKT3 (AKT serine/threonine kinase 3)
- DUSP6 (dual specificity phosphatase 6)
- CDHR1 (cadherin related family member 1)
- HHLA1 (HHLA1 neighbor of OC90)
- POLR1HASP (POLR1H antisense, pseudogene)
- IGKC (immunoglobulin kappa constant)
- ZNF93 (zinc finger protein 93)
- C2CD5 (C2 calcium dependent domain containing 5)
- PTMA (prothymosin alpha)
- NR0B1 (nuclear receptor subfamily 0 group B member 1)
- CFH (complement factor H)
- ZNF362 (zinc finger protein 362)
- DRD1 (dopamine receptor D1)
- AFF1 (ALF transcription elongation factor 1)
- CENPN (centromere protein N)
- ZNRF4 (zinc and ring finger 4)
- TMT1A (thiol methyltransferase 1A)
- ZNHIT1 (zinc finger HIT-type containing 1)
- CD81 (CD81 molecule)
- IL17RC (interleukin 17 receptor C)
- AKIRIN2-AS1
- FZD1 (frizzled class receptor 1)
- HSD17B11 (hydroxysteroid 17-beta dehydrogenase 11)
- NOTCH1 (notch receptor 1)
- NR0B2 (nuclear receptor subfamily 0 group B member 2)
- SLC26A1 (solute carrier family 26 member 1)
- TJAP1 (tight junction associated protein 1)
- RNH1 (ribonuclease/angiogenin inhibitor 1)
- OR1D2 (olfactory receptor family 1 subfamily D member 2)
- ARHGAP19 (Rho GTPase activating protein 19)
- TBC1D1 (TBC1 domain family member 1)
- AKAP13 (A-kinase anchoring protein 13)
- CREB1 (cAMP responsive element binding protein 1)
- ADCYAP1 (adenylate cyclase activating polypeptide 1)
- CDH3 (cadherin 3)
- ZNF821 (zinc finger protein 821)
- AURKA (aurora kinase A)
- ALG12 (ALG12 alpha-1,6-mannosyltransferase)
- IMPG1 (interphotoreceptor matrix proteoglycan 1)
- CPD (carboxypeptidase D)
- BRD3OS (BRD3 opposite strand)
- TRAPPC3 (trafficking protein particle complex subunit 3)
- GRID2 (glutamate ionotropic receptor delta type subunit 2)
- ATP5F1D (ATP synthase F1 subunit delta)
- ADARB1 (adenosine deaminase RNA specific B1)
- ADAM23 (ADAM metallopeptidase domain 23)
- GPER1 (G protein-coupled estrogen receptor 1)
- ACTL7A (actin like 7A)
- CA4 (carbonic anhydrase 4)
- ATXN10 (ataxin 10)
- CRBN (cereblon)
- CAPG (capping actin protein, gelsolin like)
- CEP76 (centrosomal protein 76)
- FBLN1 (fibulin 1)
- RPUSD2 (RNA pseudouridine synthase domain containing 2)
- TFAP2A (transcription factor AP-2 alpha)
- DCAF11 (DDB1 and CUL4 associated factor 11)
- CCL25 (C-C motif chemokine ligand 25)
- IGF1R (insulin like growth factor 1 receptor)
- ECD (ecdysoneless cell cycle regulator)
- GPR22 (G protein-coupled receptor 22)
- ADSL (adenylosuccinate lyase)
- BIRC5 (baculoviral IAP repeat containing 5)
- NPAS2 (neuronal PAS domain protein 2)
- ZNF83 (zinc finger protein 83)
- CASKIN2 (CASK interacting protein 2)
- PPP1CA (protein phosphatase 1 catalytic subunit alpha)
- SMC1A (structural maintenance of chromosomes 1A)
- ZP2 (zona pellucida glycoprotein 2)
- CEBPD (CCAAT enhancer binding protein delta)
- AKR1A1 (aldo-keto reductase family 1 member A1)
- GNAT1 (G protein subunit alpha transducin 1)
- GYS1 (glycogen synthase 1)
- EP300 (EP300 lysine acetyltransferase)
- MGRN1 (mahogunin ring finger 1)
- HUS1 (HUS1 checkpoint clamp component)
- OPRM1 (opioid receptor mu 1)
- ALDH3A1 (aldehyde dehydrogenase 3 family member A1)
- FERMT2 (FERM domain containing kindlin 2)
- APEH (acylaminoacyl-peptide hydrolase)
- TAPBPL (TAP binding protein like)
- DLGAP2 (DLG associated protein 2)
- PLCE1 (phospholipase C epsilon 1)
- MEAK7 (MTOR associated protein MEAK7)
- WSB1 (WD repeat and SOCS box containing 1)
- ANKRD12 (ankyrin repeat domain 12)
- PTK2B (protein tyrosine kinase 2 beta)
- CYP2E1 (cytochrome P450 family 2 subfamily E member 1)
- IDUA (alpha-L-iduronidase)
- HDAC6 (histone deacetylase 6)
- HEMK1 (HemK methyltransferase 1, mitochondrial release factors N(5)-glutamine)
- KRT4 (keratin 4)

Down-regulated or lower (79):
- CTNND1 (catenin delta 1)
- CSNK1G1 (casein kinase 1 gamma 1)
- PRKAR1B (protein kinase cAMP-dependent type I regulatory subunit beta)
- CNOT6 (CCR4-NOT transcription complex subunit 6)
- ENPP1 (ectonucleotide pyrophosphatase/phosphodiesterase 1)
- KRT12 (keratin 12)
- CRIPT (CXXC repeat containing interactor of PDZ3 domain)
- C11orf71 (chromosome 11 open reading frame 71)
- RGS2 (regulator of G protein signaling 2)
- ADCY2 (adenylate cyclase 2)
- RAI14 (retinoic acid induced 14)
- CCND2 (cyclin D2)
- NTRK2 (neurotrophic receptor tyrosine kinase 2)
- OXA1L (OXA1L mitochondrial inner membrane insertase)
- EAF2 (ELL associated factor 2)
- NUP133 (nucleoporin 133)
- CYP3A43 (cytochrome P450 family 3 subfamily A member 43)
- BRD4 (bromodomain containing 4)
- RADX (RPA1 related single stranded DNA binding protein, X-linked)
- COPZ2 (coat protein complex I subunit zeta 2)
- BBS7 (Bardet-Biedl syndrome 7)
- CA5BP1 (carbonic anhydrase 5B pseudogene 1)
- APMAP (adipocyte plasma membrane associated protein)
- GPSM3 (G protein signaling modulator 3)
- ICMT (isoprenylcysteine carboxyl methyltransferase)
- BMP2K (BMP2 inducible kinase)
- CEP164 (centrosomal protein 164)
- EPB41L2 (erythrocyte membrane protein band 4.1 like 2)
- DICER1 (dicer 1, ribonuclease III)
- PLOD3 (procollagen-lysine,2-oxoglutarate 5-dioxygenase 3)
- ESRP2 (epithelial splicing regulatory protein 2)
- CADM4 (cell adhesion molecule 4)
- FGA (fibrinogen alpha chain)
- MYL9 (myosin light chain 9)
- POP4 (POP4 ribonuclease P/MRP subunit)
- ABCF3 (ATP binding cassette subfamily F member 3)
- ACTR5 (actin related protein 5)
- CCDC40 (coiled-coil domain 40 molecular ruler complex subunit)
- PPP1R17 (protein phosphatase 1 regulatory subunit 17)
- LINC00652 (long independently transcribed non-coding RNA 652)
- EHMT1 (euchromatic histone lysine methyltransferase 1)
- CDC14B (cell division cycle 14B)
- CCDC81 (coiled-coil domain containing 81)
- CEP57 (centrosomal protein 57)
- ATP7A (ATPase copper transporting alpha)
- NCK2 (NCK adaptor protein 2)
- ZXDC (ZXD family zinc finger C)
- ZNF79 (zinc finger protein 79)
- GORASP2 (golgi reassembly stacking protein 2)
- HLA-DMA (major histocompatibility complex, class II, DM alpha)
- DDR1 (discoidin domain receptor tyrosine kinase 1)
- BAZ2A (bromodomain adjacent to zinc finger domain 2A)
- CDKN2A (cyclin dependent kinase inhibitor 2A)
- CDK10 (cyclin dependent kinase 10)
- PTPN1 (protein tyrosine phosphatase non-receptor type 1)
- MELK (maternal embryonic leucine zipper kinase)
- REX1BD (required for excision 1-B domain containing)
- CREBBP (CREB binding lysine acetyltransferase)
- ARHGAP25 (Rho GTPase activating protein 25)
- ERLIN1 (ER lipid raft associated 1)
- CBLB (Cbl proto-oncogene B)
- BUB1B (BUB1 mitotic checkpoint serine/threonine kinase B)
- COPE (coat protein complex I subunit epsilon)
- ZXDB (zinc finger X-linked duplicated B)
- CCL18 (C-C motif chemokine ligand 18)
- ECEL1 (endothelin converting enzyme like 1)
- CCL5 (C-C motif chemokine ligand 5)
- ATP4A (ATPase H+/K+ transporting subunit alpha)
- FAHD2A (fumarylacetoacetate hydrolase domain containing 2A)
- AP1M2 (adaptor related protein complex 1 subunit mu 2)
- APBB2 (amyloid beta precursor protein binding family B member 2)
- CYFIP2 (cytoplasmic FMR1 interacting protein 2)
- CSGALNACT2 (chondroitin sulfate N-acetylgalactosaminyltransferase 2)
- BEX4 (brain expressed X-linked 4)
- ADGRE5 (adhesion G protein-coupled receptor E5)
- DOT1L (DOT1 like histone lysine methyltransferase)
- AP3S2 (adaptor related protein complex 3 subunit sigma 2)
- EVPL (envoplakin)
- DUSP4 (dual specificity phosphatase 4)
